Elagolix sodium_H4
Homo sapiens, Harmonizome dataset Tahoe Therapeutics Tahoe 100M Perturbation Atlas

Elagolix sodium perturbation in H4 cell line (Tahoe Therapeutics)

Set type: drug perturbation
Association: gene-drug perturbation associations by differential expression of gene following drug perturbation
Measurement: gene expression by RNA-seq

Increased expression (100):
- IGFBP3 (insulin like growth factor binding protein 3)
- PLEC (plectin)
- NDRG1 (N-myc downstream regulated 1)
- HILPDA (hypoxia inducible lipid droplet associated)
- LOC112694756 (uncharaterized LOC112694756)
- COL6A3 (collagen type VI alpha 3 chain)
- PPP1R15A (protein phosphatase 1 regulatory subunit 15A)
- AKAP12 (A-kinase anchoring protein 12)
- ERO1A (endoplasmic reticulum oxidoreductase 1 alpha)
- FAM13A (family with sequence similarity 13 member A)
- HSPA5 (heat shock protein family A (Hsp70) member 5)
- VEGFA (vascular endothelial growth factor A)
- PLOD2 (procollagen-lysine,2-oxoglutarate 5-dioxygenase 2)
- EEF2 (eukaryotic translation elongation factor 2)
- BACE2 (beta-secretase 2)
- CALR (calreticulin)
- SLC2A3 (solute carrier family 2 member 3)
- P4HB (prolyl 4-hydroxylase subunit beta)
- DTNA (dystrobrevin alpha)
- RPL3 (ribosomal protein L3)
- FLNA (filamin A)
- P4HA1 (prolyl 4-hydroxylase subunit alpha 1)
- SRRM2 (serine/arginine repetitive matrix 2)
- GNPDA1 (glucosamine-6-phosphate deaminase 1)
- HSPA8 (heat shock protein family A (Hsp70) member 8)
- MAD1L1 (mitotic arrest deficient 1 like 1)
- SLC6A6 (solute carrier family 6 member 6)
- ZNF841 (zinc finger protein 841)
- SERPINE1 (serpin family E member 1)
- HLA-A (major histocompatibility complex, class I, A)
- COL5A1 (collagen type V alpha 1 chain)
- SLC2A1 (solute carrier family 2 member 1)
- FAM219A (family with sequence similarity 219 member A)
- C1S (complement C1s)
- BNIP3 (BCL2 interacting protein 3)
- ARHGAP22 (Rho GTPase activating protein 22)
- EIF4H (eukaryotic translation initiation factor 4H)
- YBX1 (Y-box binding protein 1)
- RBPJ (recombination signal binding protein for immunoglobulin kappa J region)
- BRD2 (bromodomain containing 2)
- KDM4B (lysine demethylase 4B)
- CEMIP (cell migration inducing hyaluronidase 1)
- NUP58 (nucleoporin 58)
- ARRDC3 (arrestin domain containing 3)
- PFKFB4 (6-phosphofructo-2-kinase/fructose-2,6-biphosphatase 4)
- NCOR2 (nuclear receptor corepressor 2)
- EHBP1L1 (EH domain binding protein 1 like 1)
- HYCC1 (hyccin PI4KA lipid kinase complex subunit 1)
- PIEZO1 (piezo type mechanosensitive ion channel component 1 (Er blood group))
- SPTY2D1 (SPT2 chromatin protein domain containing 1)
- PPFIA4 (PPFI scaffold protein A4)
- MXI1 (MAX interactor 1, dimerization protein)
- FXR1 (FMR1 autosomal homolog 1)
- MAFK (MAF bZIP transcription factor K)
- MYH9 (myosin heavy chain 9)
- ZMIZ1 (zinc finger MIZ-type containing 1)
- HYOU1 (hypoxia up-regulated 1)
- HIVEP2 (HIVEP zinc finger 2)
- FAM162A (family with sequence similarity 162 member A)
- HELZ (helicase with zinc finger)
- PER1 (period circadian regulator 1)
- FGF13 (fibroblast growth factor 13)
- SRP54 (signal recognition particle 54)
- ZNF160 (zinc finger protein 160)
- FN1 (fibronectin 1)
- NFE2L1 (NFE2 like bZIP transcription factor 1)
- ANKRD37 (ankyrin repeat domain 37)
- EEF1G (eukaryotic translation elongation factor 1 gamma)
- PCBP2 (poly(rC) binding protein 2)
- ADM (adrenomedullin)
- DIPK2A (divergent protein kinase domain 2A)
- LGALS3BP (galectin 3 binding protein)
- PEAK1 (pseudopodium enriched atypical kinase 1)
- GYS1 (glycogen synthase 1)
- TGFB1 (transforming growth factor beta 1)
- COL6A2 (collagen type VI alpha 2 chain)
- PRRC2A (proline rich coiled-coil 2A)
- TFG (trafficking from ER to golgi regulator)
- LRRC23 (leucine rich repeat containing 23)
- PYGL (glycogen phosphorylase L)
- RACK1 (receptor for activated C kinase 1)
- RPS2 (ribosomal protein S2)
- TAPBP (TAP binding protein)
- HNRNPA1 (heterogeneous nuclear ribonucleoprotein A1)
- C1D (C1D nuclear receptor corepressor)
- ESYT2 (extended synaptotagmin 2)
- RCOR1 (REST corepressor 1)
- PGM3 (phosphoglucomutase 3)
- AP2M1 (adaptor related protein complex 2 subunit mu 1)
- FTH1 (ferritin heavy chain 1)
- TFRC (transferrin receptor)
- DEPP1 (DEPP autophagy regulator 1)
- KDM3A (lysine demethylase 3A)
- ZC3HAV1 (zinc finger CCCH-type containing, antiviral 1)
- MRC2 (mannose receptor C-type 2)
- H2AC6 (H2A clustered histone 6)
- MED26 (mediator complex subunit 26)
- BHLHE40 (basic helix-loop-helix family member e40)
- IGF2 (insulin like growth factor 2)
- LRRTM4 (leucine rich repeat transmembrane neuronal 4)

Decreased expression (100):
- GAPDH (glyceraldehyde-3-phosphate dehydrogenase)
- FNDC3B (fibronectin type III domain containing 3B)
- CXCL8 (C-X-C motif chemokine ligand 8)
- SLC7A11 (solute carrier family 7 member 11)
- CD44 (CD44 molecule (IN blood group))
- VIM (vimentin)
- MAP1B (microtubule associated protein 1B)
- ASPH (aspartate beta-hydroxylase)
- PDE4D (phosphodiesterase 4D)
- GLIS3 (GLIS family zinc finger 3)
- SBF2 (SET binding factor 2)
- TPM4 (tropomyosin 4)
- TMSB10 (thymosin beta 10)
- DST (dystonin)
- SEMA3A (semaphorin 3A)
- PTMA (prothymosin alpha)
- NLGN1 (neuroligin 1)
- NUCKS1 (nuclear casein kinase and cyclin dependent kinase substrate 1)
- OSMR (oncostatin M receptor)
- RTN4 (reticulon 4)
- GARS1 (glycyl-tRNA synthetase 1)
- TNNC1 (troponin C1, slow skeletal and cardiac type)
- DGKD (diacylglycerol kinase delta)
- ZBTB20 (zinc finger and BTB domain containing 20)
- PABPC1 (poly(A) binding protein cytoplasmic 1)
- FTL (ferritin light chain)
- NAMPT (nicotinamide phosphoribosyltransferase)
- TRIO (trio Rho guanine nucleotide exchange factor)
- TNS3 (tensin 3)
- ATXN1 (ataxin 1)
- ANKRD28 (ankyrin repeat domain 28)
- PGK1 (phosphoglycerate kinase 1)
- IGF2BP3 (insulin like growth factor 2 mRNA binding protein 3)
- TXNRD1 (thioredoxin reductase 1)
- KYNU (kynureninase)
- CALD1 (caldesmon 1)
- VCL (vinculin)
- ENO1 (enolase 1)
- LPP (LIM domain containing preferred translocation partner in lipoma)
- STK17A (serine/threonine kinase 17a)
- LDHA (lactate dehydrogenase A)
- TOP2A (DNA topoisomerase II alpha)
- EXT1 (exostosin glycosyltransferase 1)
- INHBA (inhibin subunit beta A)
- PHF14 (PHD finger protein 14)
- ALCAM (activated leukocyte cell adhesion molecule)
- LRRC49 (leucine rich repeat containing 49)
- MAP4K4 (mitogen-activated protein kinase kinase kinase kinase 4)
- NAV3 (neuron navigator 3)
- NALF1 (NALCN channel auxiliary factor 1)
- TGFBI (transforming growth factor beta induced)
- KCNMA1 (potassium calcium-activated channel subfamily M alpha 1)
- TAX1BP1 (Tax1 binding protein 1)
- ANKRD11 (ankyrin repeat domain 11)
- SLC38A2 (solute carrier family 38 member 2)
- EGFR (epidermal growth factor receptor)
- ITGA2 (integrin subunit alpha 2)
- USP47 (ubiquitin specific peptidase 47)
- HIF1A (hypoxia inducible factor 1 subunit alpha)
- ZFAND3 (zinc finger AN1-type containing 3)
- YWHAZ (tyrosine 3-monooxygenase/tryptophan 5-monooxygenase activation protein zeta)
- PTPRG (protein tyrosine phosphatase receptor type G)
- NF1 (neurofibromin 1)
- TUBA1B (tubulin alpha 1b)
- MBD5 (methyl-CpG binding domain protein 5)
- IL6ST (interleukin 6 cytokine family signal transducer)
- HIBADH (3-hydroxyisobutyrate dehydrogenase)
- VMP1 (vacuole membrane protein 1)
- DLG1 (discs large MAGUK scaffold protein 1)
- MDM2 (MDM2 proto-oncogene)
- TNPO1 (transportin 1)
- SMURF2 (SMAD specific E3 ubiquitin protein ligase 2)
- FER (FER tyrosine kinase)
- SMC4 (structural maintenance of chromosomes 4)
- AP3B1 (adaptor related protein complex 3 subunit beta 1)
- TUBB (tubulin beta class I)
- CENPF (centromere protein F)
- HSP90AA1 (heat shock protein 90 alpha family class A member 1)
- PHLDA1 (pleckstrin homology like domain family A member 1)
- TFPI (tissue factor pathway inhibitor)
- NIPBL (NIPBL cohesin loading factor)
- SYT1 (synaptotagmin 1)
- ATRX (ATRX chromatin remodeler)
- TENM3 (teneurin transmembrane protein 3)
- CANX (calnexin)
- POTEF (POTE ankyrin domain family member F)
- CDK6 (cyclin dependent kinase 6)
- CENPE (centromere protein E)
- JMJD1C (jumonji domain containing 1C)
- CALM2 (calmodulin 2)
- NFE2L2 (NFE2 like bZIP transcription factor 2)
- SIPA1L1 (signal induced proliferation associated 1 like 1)
- HNRNPA2B1 (heterogeneous nuclear ribonucleoprotein A2/B1)
- RPS6 (ribosomal protein S6)
- ANKRD17 (ankyrin repeat domain 17)
- USP34 (ubiquitin specific peptidase 34)
- COG5 (component of oligomeric golgi complex 5)
- BBS9 (Bardet-Biedl syndrome 9)
- EIF4G2 (eukaryotic translation initiation factor 4 gamma 2)
- TAS2R14 (taste 2 receptor member 14)
